Organism: Homo sapiens
Source: Enrichr library L1000 Kinase and GPCR Perturbations
Set type: genes differentially expressed after knockdown, knockout, mutation or overexpression of the named gene
Resource: https://clue.io/

Up-regulated or higher (300):
AAK1, ABCC9, ACTR8, ADGRB2, ADGRG3, AGAP2, AGFG2, AGPAT3, ANXA4, AP3B2, AP4E1, APOL5, AQR, ASB1, ASIP, ATF5, ATP2B3, ATP4B, BMP3, BPY2, BRSK2, BSN, BTN2A3P, BTRC, CA5B,
CABP1, CACNA1F, CACNA1G, CADM3, CALCR, CAMTA2, CAPN10, CARD14, CAT, CCDC82, CCL13, CD209, CD2BP2, CDC25B, CDC5L, CDH7, CDK13, CDK20, CEACAM4, CEBPB, CELSR3, CHIA, CHRNA4, CHRNB4, CLCN6,
CLCN7, CLTCL1, CMA1, CMKLR1, CNNM2, CNR2, COLQ, CPNE6, CRHR1, CRHR2, CRTC1, CRX, CRYBA1, CSF2, CTIF, CTNS, CTPS2, CYP1A2, DEDD, DEPDC5, DMWD, DOCK9, DPP8, DPYSL4, DST,
DZIP1, EFCC1, EFNA5, ENTPD7, EPM2A, EPS15L1, ETV3, EXOC7, FBXL18, FBXO38, FBXW10B, FGF12, FGF21, FKRP, FLJ20712, FNDC3A, FOXD3, GABRQ, GALK2, GALNS, GATA2, GBX1, GCKR, GDF11, GM2A,
GNAO1, GNAT3, GOLGA8G, GPC1, GPLD1, GPR173, GPR176, GPR37L1, GPR50, GRIK3, GRIN1, GRIN2D, H4C8, HCN2, HRH2, HTR4, HTR6, ICAM1, IDUA, IL1RAPL1, IL23A, IL26, INE1, IQSEC3, ITGA9,
ITPR2, ITSN2, IVD, JPH2, KCND2, KCNE1, KCNQ3, KIAA1614, KIDINS220, KLC2, KLHL18, KLHL35, KRT84, KRT85, LBX1, LCOR, LFNG, LILRB5, LIMK1, LINC01558, LINC03124, LMO7, LOC100129648, LOC100507164, LOXL3,
LYPLA2, MAFK, MAN2C1, MAP3K13, MAPK11, MAPK4, MAPK8IP2, MAPKBP1, MASP2, MAT2A, MAU2, MC3R, MCHR1, MEGF8, MLN, MTMR1, MUSK, MYO5A, N4BP1, NAGLU, NCDN, NDOR1, NECTIN1, NFRKB, NKX2-5,
NPBWR2, NPY2R, NR5A1, NR6A1, NXPH3, OMP, OPRD1, OR11A1, OR2J2, OR2J3, P2RY6, PAFAH2, PALB2, PCDHGA11, PCDHGA9, PCYT1A, PDE11A, PDE12, PDGFB, PDZD7, PFKFB1, PGPEP1, PHEX, PHLPP2, PI4K2A,
PIWIL2, PLEKHH3, PML, PPBPP2, PPFIA3, PRKN, PRKRIP1, PSG11, PSKH1, PTCH2, PTPN9, PVT1, RAB3GAP2, RAB7A, RABEP2, RAD54L2, RBM19, RGL1, RGS7, RIMS2, RNF40, RPL37, RPL7, RPS24, RRN3P1,
RRS1, RUNDC3A, RUNX2, SARDH, SATB1, SCAMP1, SCARB1, SCN10A, SCN2B, SCRN1, SCRN3, SEMA4F, SGSH, SIGLEC1, SKIC3, SLC12A4, SLC22A17, SLC38A7, SLC6A2, SLC6A20, SLC8B1, SLITRK3, SMPD1, SNHG20, SNHG3,
SNX16, SPATA6L, SPPL2B, SRGAP3, STAB2, STAT2, SUPT7L, TAAR5, TAOK2, TAS2R7, TAT, TBK1, TBX1, TCAF1, TGFA, TK2, TMEM59L, TMPRSS15, TOP3B, TREX2, TRIM27, TRIP11, TRPA1, TRPM3, TTC21B,
TUBGCP4, UBE3A, ULK4, UPK2, URB1, VPS11, VPS9D1, VSTM4, WDR55, WIZ, WNT6, WRNIP1, ZBTB40, ZC3H12A, ZCCHC14, ZFR, ZFTRAF1, ZNF224, ZNF287, ZNF335, ZNF343, ZNF45, ZNF764, ZNF79, ZXDB

Down-regulated or lower (300):
BTBD7, GPR45, RTEL1, KRT8, MRE11, KATNA1, TUBA1B, TDRD1, ID2B, CHRNA10, TBX10, DCAF15, FANCA, ZFPL1, KRT35, WDR62, RGSL1, DCTD, ANXA2, LOC646934, F2RL2, H2AP, AKAP3, NRG1, ACADS,
MRPS12, MORC1, TNR, RAD54B, ALDOAP2, NCAPH, CCDC9, MBL1P, HSD17B11, NUP54, IFNA6, FAM224A, FLT4, FRG1, ANAPC15, BCL7C, BUD31, RIBC2, NPHS1, F2RL3, ANKS1B, LOC57399, SPATA31C2, CROCCP3, ZNF646,
MATN1, CEP131, HSPA1A, BTC, THOC5, RPS12, OR1F2P, SLC34A1, BOK, SUV39H2, CYLC1, RNLS, C14ORF56, PIK3R2, PCYT1B, ANKMY1, KIF25-AS1, ANP32CP, CRYBB2P1, HTR1D, RPL5, GLMN, NEK2, CDY1, POM121,
GP6, TNNI3K, NT5M, PLK4, CCDC28B, RNF2, RAD51, CHRNA6, ADGRE3, DTX2P1-UPK3BP1-PMS2P11, BRDT, HJURP, ZIC4, FAM66D, UCP3, L2HGDH, MTNR1A, H4C1, PELP1, RPSA, FLJ11292, NTAQ1, GIPR, RFX3, KDM4D,
CYTH3, UGGT1, RPS3A, SCIN, TIMELESS, BUB1, THAP3, COIL, WIPI2, RBMXL2, RPL34, YJU2, C14orf93, CCIN, MYC, S1PR2, MYEF2, AKAP4, DNPEP, BRF1, RNF31, TRPV4, LIG3, STIL, B4GALT7,
RIF1, OR7E24, SCGB1D1, TOP3A, SPINT3, SPAG5, ADAM20, PMCHL1, GJA8, COL4A3, CIB2, PCIF1, IHH, LOC647070, ONECUT1, EEF1G, CCNA2, UBXN1, CYP2A7P1, C13ORF41, RPS23, IGH, TCP11, LOC100130741, TRAIP,
IBA57, GPR135, GMPPA, BRD7P3, RASGRP2, GABRG3, MLL4, CHRNB3, NCAPG2, AAMP, TEAD4, RPL39, GEMIN2, CENPM, TAL1, YIF1B, PFN1, ING2, STUB1, DTYMK, HTT, ASMT, DPH5, FASTK, NUP214,
FASTKD2, STMN1, ZSCAN12, PPP1R2C, RPS14, LRAT, ALDH1A1, TIMM50, CDT1, LOC100287387, ATP1B4, ARHGAP11A, RHO, LOC100287483, H4C2, TBCD, DOHH, KCND1, CDKL2, ABI2, CFL1, RPL30, FAM182B, LETM1, FASTKD4,
LPAL2, DTNB, NEUROD6, NDUFB6, PWP1, VTI1B, EFCAB11, MINAR1, PIWIL1, OXCT2, CRISP1, WFDC8, MAP7D3, ENOX2, TROAP, NCAPG, KCNC2, DSCC1, PES1, MTRF1L, PHF7, FGF23, GABARAPL3, CDC25C, C1orf35,
OR12D2, CENPF, MOSPD3, TUBA3D, HOXB8, BRCA2, MELK, FKBP1A, CEP97, CT62, DEFB126, SPR, SHCBP1L, CYP2U1, MAP4K2, PRDM5, VDAC3, SFI1, CNGB1, H4C13, OSM, NME1, HAUS5, CYCS, TBL2,
CCNT2, ZNF280A, ERGIC3, CABIN1, SULT1B1, WDHD1, MTMR8, SIVA1, NT5C, MPL, EFCAB6, TACR1, BPNT1, CCNB2, POFUT2, TNP1, TBX6, ASPM, ST20, NHERF2, GRAP2, ZBTB7C, WNT8B, ITGA2B, EPPIN,
TFIP11, ERCC6L, DMC1, QSER1, RANBP17, NCAPH2, BNIP1, PRAMEF11, COL19A1, SDF2L1, TWF2, DSN1, GTSE1, TTK, TUBA3C, TLE6, PRPS1L1, NUP188, KIFC1, LMAN2, TONSL, NPFFR1, RDH8, CCHCR1, ADORA1

Gene list: ARAF knockdown 96h A549
